Genes Down-Regulated In Astrocytes Of HdhQ111 Vs HdhQ20 PMID32681824
Homo sapiens, Enrichr library HDSigDB Human 2021

Study: PMID:32681824
Set type: gene signatures collected for Huntington's disease research
Resource: https://www.hdinhd.org/

Genes (37):
- KRT9 (keratin 9)
- GPR6 (G protein-coupled receptor 6)
- SCN4B (sodium voltage-gated channel beta subunit 4)
- SOCS7 (suppressor of cytokine signaling 7)
- MYL12B (myosin light chain 12B)
- SH3RF2 (SH3 domain containing ring finger 2)
- RGS4 (regulator of G protein signaling 4)
- EIF4H (eukaryotic translation initiation factor 4H)
- CACNB2 (calcium voltage-gated channel auxiliary subunit beta 2)
- KAZN (kazrin, periplakin interacting protein)
- COX8A (cytochrome c oxidase subunit 8A)
- PPP1R1B (protein phosphatase 1 regulatory inhibitor subunit 1B)
- IDO1 (indoleamine 2,3-dioxygenase 1)
- CYLD (CYLD lysine 63 deubiquitinase)
- NDUFB7 (NADH:ubiquinone oxidoreductase subunit B7)
- NECAB2 (N-terminal EF-hand calcium binding protein 2)
- HPCA (hippocalcin)
- PDE1B (phosphodiesterase 1B)
- RASGEF1A (RasGEF domain family member 1A)
- DYNLL1 (dynein light chain LC8-type 1)
- CRACDL (CRACD like)
- RUNDC3B (RUN domain containing 3B)
- KCNAB1 (potassium voltage-gated channel subfamily A regulatory beta subunit 1)
- PDE10A (phosphodiesterase 10A)
- PTPN5 (protein tyrosine phosphatase non-receptor type 5)
- RGS9 (regulator of G protein signaling 9)
- ARHGDIB (Rho GDP dissociation inhibitor beta)
- JCAD (junctional cadherin 5 associated)
- PENK (proenkephalin)
- NDUFA11 (NADH:ubiquinone oxidoreductase subunit A11)
- CEP126 (centrosomal protein 126)
- RESP18 (regulated endocrine specific protein 18)
- MYL12A (myosin light chain 12A)
- ARPP21 (cAMP regulated phosphoprotein 21)
- MED16 (mediator complex subunit 16)
- NDUFS7 (NADH:ubiquinone oxidoreductase core subunit S7)
- PCP4 (Purkinje cell protein 4)
